Gene set: BAD
Species: Homo sapiens
Database: Harmonizome dataset CM4AI KOLF21J CRISPRi Gene Perturbation Atlas
Description: BCL2-associated agonist of cell death. The protein encoded by this gene is a member of the BCL-2 family. BCL-2 family members are known to be regulators of programmed cell death. This protein positively regulates cell apoptosis by forming heterodimers with BCL-xL and BCL-2, and reversing their death repressor activity. Proapoptotic activity of this protein is regulated through its phosphorylation. Protein kinases AKT and MAP kinase, as well as protein phosphatase calcineurin were found to be involved in the regulation of this protein. Alternative splicing of this gene results in two transcript variants which encode the same isoform. [provided by RefSeq, Jul 2008] (NCBI Entrez Gene Database, 572)
Set type: gene perturbation
Association: gene-gene perturbation associations by differential expression of gene A following perturbation of gene B
Measurement: gene expression by RNA-seq

Increased expression (226):
AMER2 SPX BCO1 SLC2A7 OR2J3 PCDHGB3 SYCP2 ZFP57 DNAH10 A3GALT2 KCNH3 GDF10 NGFR SERPIND1 CATSPER3 VTCN1 GOLGA6L7 ZPBP IDI2 FAM177B PVALEF NIPSNAP3B SNPH C1QL2 FBXL8
CELF3 UBE2U OR52H1 NKAPL PTGER1 P2RY8 ZNF556 CFHR3 TPBGL GJA9 DDN COX4I2 AGTR1 PPBP BIRC3 TCAF2 AADACL4 MFAP4 KCNJ8 NEU4 APOA2 KCNJ9 PAX2 KCNJ1 IL5RA
SPDYE4 NANOS2 TXNDC8 PRELP UNC45B ZNF662 WNT3A TMPRSS6 TNFSF15 PDE7B FAM240A SQOR ARC CCER2 RD3 MUSTN1 C1QTNF9B SLC25A2 TEKTL1 ASB5 SMIM41 MSANTD5 AGA-DT NHERF4 LOC124906010
CD8B2 CALHM4 H2AC1 CFAP206 CIROP CCDC187 LY6K NKAP CXCL16 NR1I3 ZSWIM2 MAGEB2 DTHD1 CIMIP2B FPR2 FAM153A RAET1E ZIC4 SCRT2 FAM228A MS4A5 CNGA4 C7orf57 BARX2 SPDYC
OR2L2 TBX3 C1orf162 SCARA5 TDRD6 SCN3A ABCA13 ALOX15B DNAJC22 CPZ TBPL2 DES TIGIT MORC1 IGF2 LST1 POTEF ADRA1B TEX36 HTR4 OR10G4 CYP2W1 CLCA2 GH2 FUT3
BRDT KCNS2 PTPN22 PRSS33 EFCC1 MSMP KCNA5 DRC1 LRRC24 PHOX2A CHRNA1 THBD IL19 RESP18 HHLA2 CTAGE9 HSPA1L TMEM204 MAB21L1 P2RY10 ISLR SLC36A3 DDX53 NLRP8 MS4A10
TRPC5OS OR6B1 DBH MYO1A GSTT2 SLC10A6 MYOM3 CLEC14A NLRP5 ADAM29 LACTBL1 UBA7 GGN WNT8A ZNF397 KIF12 ZNF660 PPA1 MYBPC1 COPG1 NOL10 IFIT1 C19orf44 NPY SMAD6
TANGO2 CENPC CARMIL1 THEMIS2 FMO3 UMAD1 MTX3 BACE2 GOLGA3 ADNP PHRF1 THAP1 PMAIP1 SLC9C1 CLTB TOMM20L CPSF4L TTC36 NEU3 C8orf76 DHRS7B TOP2B NELFCD ACVR2A FOXO1
LEMD3 TUBB4A EP400 FMO5 TOGARAM1 SFT2D1 SLC26A5 CDK17 POU5F1B KIF4A MPI SCLY ACVR2B MICALL2 SPATA7 CWC22 STK35 ATP6V1H TMEM182 SRFBP1 CPNE4 UBE2B RNF212 NSG1 MAD1L1
ELMO3

Decreased expression (108):
- KPNA7 (karyopherin subunit alpha 7)
- LRRC57 (leucine rich repeat containing 57)
- HTR1E (5-hydroxytryptamine receptor 1E)
- LOC122526780 (uncharacterized LOC122526780)
- C2 (complement C2)
- SLC22A6 (solute carrier family 22 member 6)
- ABRACL (ABRA C-terminal like)
- PFKFB1 (6-phosphofructo-2-kinase/fructose-2,6-biphosphatase 1)
- TRAF3IP3 (TRAF3 interacting protein 3)
- GREM2 (gremlin 2, DAN family BMP antagonist)
- DDX4 (DEAD-box helicase 4)
- MBOAT4 (membrane bound ghrelin O-acyltransferase MBOAT4)
- PTK6 (protein tyrosine kinase 6)
- MOGAT1 (monoacylglycerol O-acyltransferase 1)
- FMO1 (flavin containing dimethylaniline monoxygenase 1)
- IMPG2 (interphotoreceptor matrix proteoglycan 2)
- SSBP3 (single stranded DNA binding protein 3)
- IRF2-DT (IRF2 divergent transcript)
- SPOCK2 (SPARC (osteonectin), cwcv and kazal like domains proteoglycan 2)
- DUXB (double homeobox B)
- TRIM36 (tripartite motif containing 36)
- CDNF (cerebral dopamine neurotrophic factor)
- KCNJ2 (potassium inwardly rectifying channel subfamily J member 2)
- SLC5A11 (solute carrier family 5 member 11)
- IGFBP3 (insulin like growth factor binding protein 3)
- NOP2 (NOP2 nucleolar protein)
- ARL13A (ARF like GTPase 13A)
- FUT2 (fucosyltransferase 2 (H blood group))
- PPIC (peptidylprolyl isomerase C)
- IP6K3 (inositol hexakisphosphate kinase 3)
- TIGD3 (tigger transposable element derived 3)
- CXCR4 (C-X-C motif chemokine receptor 4)
- SERPINB4 (serpin family B member 4)
- SNAP91 (synaptosome associated protein 91)
- CLIC5 (CLIC family member 5)
- CHRNA4 (cholinergic receptor nicotinic alpha 4 subunit)
- SON (SON DNA and RNA binding protein)
- LUZP1 (leucine zipper protein 1)
- PDE1A (phosphodiesterase 1A)
- ZNF225 (zinc finger protein 225)
- HLA-DQB1 (major histocompatibility complex, class II, DQ beta 1)
- CCDC146 (coiled-coil domain containing 146)
- CPXM2 (carboxypeptidase X, M14 family member 2)
- ARL14EP (ARF like GTPase 14 effector protein)
- IGF2BP3 (insulin like growth factor 2 mRNA binding protein 3)
- FNDC7 (fibronectin type III domain containing 7)
- C11orf65 (chromosome 11 open reading frame 65)
- ANXA9 (annexin A9)
- AFF4 (ALF transcription elongation factor 4)
- EEF1AKMT3 (EEF1A lysine methyltransferase 3)
- GRID1 (glutamate ionotropic receptor delta type subunit 1)
- LRRC42 (leucine rich repeat containing 42)
- ZNF7 (zinc finger protein 7)
- ELAVL3 (ELAV like RNA binding protein 3)
- ZC3H10 (zinc finger CCCH-type containing 10)
- DHX8 (DEAH-box helicase 8)
- PDCD5 (programmed cell death 5)
- PER2 (period circadian regulator 2)
- C2orf76 (chromosome 2 open reading frame 76)
- PDE11A (phosphodiesterase 11A)
- GLMP (glycosylated lysosomal membrane protein)
- ERN2 (endoplasmic reticulum to nucleus signaling 2)
- ITM2A (integral membrane protein 2A)
- C2orf69 (chromosome 2 open reading frame 69)
- CAV2 (caveolin 2)
- PCDHB3 (protocadherin beta 3)
- EMSY (EMSY transcriptional repressor, BRCA2 interacting)
- CDK8 (cyclin dependent kinase 8)
- SMARCD1 (SWI/SNF related BAF chromatin remodeling complex subunit D1)
- PRP4K (pre-mRNA processing factor kinase PRP4K)
- MYT1L (myelin transcription factor 1 like)
- IFT54 (intraflagellar transport 54)
- MAP1A (microtubule associated protein 1A)
- CCDC9 (coiled-coil domain containing 9)
- NFE2L1 (NFE2 like bZIP transcription factor 1)
- ABLIM1 (actin binding LIM protein 1)
- EPS8L2 (EPS8 signaling adaptor L2)
- PCTP (phosphatidylcholine transfer protein)
- TIMM8B (translocase of inner mitochondrial membrane 8 homolog B)
- CTDSPL2 (CTD small phosphatase like 2)
- ECE2 (endothelin converting enzyme 2)
- NBEAL1 (neurobeachin like 1)
- HMGA1 (high mobility group AT-hook 1)
- PLPPR3 (phospholipid phosphatase related 3)
- TNNC1 (troponin C1, slow skeletal and cardiac type)
- HCLS1 (hematopoietic cell-specific Lyn substrate 1)
- ACSM1 (acyl-CoA synthetase medium chain family member 1)
- ST3GAL3 (ST3 beta-galactoside alpha-2,3-sialyltransferase 3)
- SYN2 (synapsin II)
- KCNB2 (potassium voltage-gated channel subfamily B member 2)
- DUSP4 (dual specificity phosphatase 4)
- SMPDL3B (sphingomyelin phosphodiesterase acid like 3B)
- SMOC2 (SPARC related modular calcium binding 2)
- NDUFB9 (NADH:ubiquinone oxidoreductase subunit B9)
- TUFM (Tu translation elongation factor, mitochondrial)
- GTF3C2 (general transcription factor IIIC subunit 2)
- RHBDD1 (rhomboid domain containing 1)
- CD58 (CD58 molecule)
- RPL22L1 (ribosomal protein L22 like 1)
- ACP1 (acid phosphatase 1)
- ADPRM (ADP-ribose/CDP-alcohol diphosphatase, manganese dependent)
- APCDD1 (APC down-regulated 1)
- OSBP (oxysterol binding protein)
- MRPL48 (mitochondrial ribosomal protein L48)
- RPS6 (ribosomal protein S6)
- MYO15A (myosin XVA)
- GTPBP6 (GTP binding protein 6)
- PMPCB (peptidase, mitochondrial processing subunit beta)
